Organism: Homo sapiens
Source: Enrichr library LINCS L1000 Chem Pert
Set type: genes differentially expressed after treatment with a drug or compound
Resource: https://clue.io/

Up-regulated or higher (9):
- DDIT4 (DNA damage inducible transcript 4)
- CPS1 (carbamoyl-phosphate synthase 1)
- BCLAF1 (BCL2 associated transcription factor 1)
- C5 (complement C5)
- DDX28 (DEAD-box helicase 28)
- IL17RC (interleukin 17 receptor C)
- NUBP2 (NUBP iron-sulfur cluster assembly factor 2, cytosolic)
- AKAP13 (A-kinase anchoring protein 13)
- APOE (apolipoprotein E)

Down-regulated or lower (25):
- ABCC6 (ATP binding cassette subfamily C member 6)
- ADRB3 (adrenoceptor beta 3)
- AURKA (aurora kinase A)
- BAD (BCL2 associated agonist of cell death)
- BTN3A1 (butyrophilin subfamily 3 member A1)
- C2CD2 (C2 calcium dependent domain containing 2)
- CD47 (CD47 molecule)
- CD84 (CD84 molecule)
- CD86 (CD86 molecule)
- CHIC2 (cysteine rich hydrophobic domain 2)
- DAXX (death domain associated protein)
- DSG2 (desmoglein 2)
- EFCAB11 (EF-hand calcium binding domain 11)
- EPAS1 (endothelial PAS domain protein 1)
- HESX1 (HESX homeobox 1)
- HROB (homologous recombination factor with OB-fold)
- IL17RC (interleukin 17 receptor C)
- LPGAT1 (lysophosphatidylglycerol acyltransferase 1)
- MYL9 (myosin light chain 9)
- OXCT1 (3-oxoacid CoA-transferase 1)
- PLEKHH3 (pleckstrin homology, MyTH4 and FERM domain containing H3)
- RPN1 (ribophorin I)
- TADA3 (transcriptional adaptor 3)
- TIMM17B (translocase of inner mitochondrial membrane 17B)
- TMCO1 (transmembrane and coiled-coil domains 1)

Gene set: CPC016 HT29 6H-clofarabine-10.0
